Organism: Homo sapiens
Source: Harmonizome dataset Tahoe Therapeutics Tahoe 100M Perturbation Atlas
Set type: drug perturbation
Association: gene-drug perturbation associations by differential expression of gene following drug perturbation
Measurement: gene expression by RNA-seq

Increased expression (100):
CD44, LDHA, PITPNC1, EEF1A1, MATR3, EEF2, SMAD3, ERO1A, MKI67, ITGB1, CEP250, MACF1, ANGPTL4, CENPF, ITGA2, PRRC2C, VEGFA, BHLHE40, FMNL2, ENO1, MYH9, TRIO, CKAP5, PPP1R15A, SMYD3,
AHNAK2, MSN, BCAR3, PALM2AKAP2, MAP1B, UGCG, SEPTIN9, AKAP12, SF3B1, SHB, PPFIBP1, PLEC, ITGA3, TXNIP, BDP1, DDX5, ANO6, DIAPH3, KCNMA1, ACTG1, EXT1, NIBAN2, HSPA8, HNRNPU, FLNB,
ADM, H1-0, ANKRD11, DTNA, AFDN, SRRM2, SLCO4A1, LRRFIP1, EFL1, PICALM, ARID1A, DDX10, XRCC5, DDIT4, CALM2, CREB5, HSP90AA1, ZC3H13, TNRC6B, NUMA1, SLC6A6, STK24, IL6ST, PRPF8, PRC1,
CLIP4, TPI1, ASAP1, CD59, EIF3A, SAMD4A, OASL, NSD2, NAV3, EIF4B, LAMA5, RPS3, SPOCK1, USP47, BCL2L1, CUL4B, PGK1, CAPN2, BASP1, MARCHF4, CAPRIN1, ACTN1, DDX6, EIF4G2, SPAG5

Decreased expression (100):
- ZC3HAV1 (zinc finger CCCH-type containing, antiviral 1)
- VIM (vimentin)
- HSPA5 (heat shock protein family A (Hsp70) member 5)
- AHNAK (AHNAK nucleoprotein)
- HMGA2 (high mobility group AT-hook 2)
- GNAS (GNAS complex locus)
- TAS2R14 (taste 2 receptor member 14)
- TPT1 (tumor protein, translationally-controlled 1)
- HSP90B1 (heat shock protein 90 beta family member 1)
- CNOT2 (CCR4-NOT transcription complex subunit 2)
- PNRC1 (proline rich nuclear receptor coactivator 1)
- ERBIN (erbb2 interacting protein)
- CD55 (CD55 molecule (Cromer blood group))
- RPL35A (ribosomal protein L35a)
- RIGI (RNA sensor RIG-I)
- TAF1D (TATA-box binding protein associated factor, RNA polymerase I subunit D)
- CBFA2T2 (CBFA2/RUNX1 partner transcriptional co-repressor 2)
- NKTR (natural killer cell triggering receptor)
- ZSWIM6 (zinc finger SWIM-type containing 6)
- RPS13 (ribosomal protein S13)
- PNISR (PNN interacting serine and arginine rich protein)
- EFNA5 (ephrin A5)
- SERPINE2 (serpin family E member 2)
- TMSB10 (thymosin beta 10)
- TRPC4AP (transient receptor potential cation channel subfamily C member 4 associated protein)
- NUFIP2 (nuclear FMR1 interacting protein 2)
- ANKHD1 (ankyrin repeat and KH domain containing 1)
- SLC38A2 (solute carrier family 38 member 2)
- RSF1 (remodeling and spacing factor 1)
- DSCAM (DS cell adhesion molecule)
- SPATS2 (spermatogenesis associated serine rich 2)
- ATG7 (autophagy related 7)
- SCD (stearoyl-CoA desaturase)
- USP53 (ubiquitin specific peptidase 53)
- SOD2 (superoxide dismutase 2)
- PRR16 (proline rich 16)
- RPS6KC1 (ribosomal protein S6 kinase C1)
- SEMA3C (semaphorin 3C)
- CTNNB1 (catenin beta 1)
- S100A10 (S100 calcium binding protein A10)
- INTS6 (integrator complex subunit 6)
- SLC25A37 (solute carrier family 25 member 37)
- IER3 (immediate early response 3)
- SEPTIN7 (septin 7)
- GOLGA3 (golgin A3)
- SPAG9 (sperm associated antigen 9)
- PTMA (prothymosin alpha)
- MBD5 (methyl-CpG binding domain protein 5)
- PCED1B (PC-esterase domain containing 1B)
- RBM39 (RNA binding motif protein 39)
- RTN3 (reticulon 3)
- EIF1 (eukaryotic translation initiation factor 1)
- TPM4 (tropomyosin 4)
- LCORL (ligand dependent nuclear receptor corepressor like)
- ABL1 (ABL proto-oncogene 1, non-receptor tyrosine kinase)
- PLEKHB2 (pleckstrin homology domain containing B2)
- RIN2 (Ras and Rab interactor 2)
- HERC4 (HECT and RLD domain containing E3 ubiquitin protein ligase 4)
- MORF4L2 (mortality factor 4 like 2)
- ITSN2 (intersectin 2)
- PCBP2 (poly(rC) binding protein 2)
- RPS27A (ribosomal protein S27a)
- NALCN (sodium leak channel, non-selective)
- FBXO11 (F-box protein 11)
- RPL19 (ribosomal protein L19)
- HLA-C (major histocompatibility complex, class I, C)
- MAP3K5 (mitogen-activated protein kinase kinase kinase 5)
- ZMYND8 (zinc finger MYND-type containing 8)
- SEC31A (SEC31 homolog A, COPII component)
- PHLDB2 (pleckstrin homology like domain family B member 2)
- USP34 (ubiquitin specific peptidase 34)
- ZNF207 (zinc finger protein 207)
- DYNLRB1 (dynein light chain roadblock-type 1)
- FBXL17 (F-box and leucine rich repeat protein 17)
- UBB (ubiquitin B)
- TPST1 (tyrosylprotein sulfotransferase 1)
- GLS2 (glutaminase 2)
- TAF15 (TATA-box binding protein associated factor 15)
- FOXO3 (forkhead box O3)
- RICTOR (RPTOR independent companion of MTOR complex 2)
- RAB5A (RAB5A, member RAS oncogene family)
- STRN3 (striatin 3)
- COG5 (component of oligomeric golgi complex 5)
- SETX (senataxin)
- LGALS12 (galectin 12)
- HM13 (histocompatibility minor 13)
- AP3B1 (adaptor related protein complex 3 subunit beta 1)
- ADNP (activity dependent neuroprotector homeobox)
- COPB2 (coat protein complex I subunit beta 2)
- TBCA (tubulin folding cofactor A)
- CFH (complement factor H)
- FNDC3B (fibronectin type III domain containing 3B)
- ZC3H12C (zinc finger CCCH-type containing 12C)
- UBR5 (ubiquitin protein ligase E3 component n-recognin 5)
- REV3L (REV3 like, DNA directed polymerase zeta catalytic subunit)
- SVIL (supervillin)
- RPL5 (ribosomal protein L5)
- AKAP13 (A-kinase anchoring protein 13)
- LRCH3 (leucine rich repeats and calponin homology domain containing 3)
- ACSL3 (acyl-CoA synthetase long chain family member 3)

Gene list: Adenosine_SW 1271
Adenosine perturbation in SW 1271 cell line (Tahoe Therapeutics)
